Organism: Homo sapiens
Source: Harmonizome dataset Tahoe Therapeutics Tahoe 100M Perturbation Atlas
Set type: drug perturbation
Association: gene-drug perturbation associations by differential expression of gene following drug perturbation
Measurement: gene expression by RNA-seq

Increased expression (100):
EEF2, DSCAM, CANX, HDLBP, MYH9, TXNRD1, PRELID2, P4HB, APLP2, EZR, PABPC1, GBE1, TMTC2, HSPA5, AKAP9, HSP90AB1, ZNF638, DSPP, RACK1, SPTAN1, HNRNPA2B1, P4HA1, SLC7A11, GOLGA4, SRRM2,
RPL3, TRA2A, TTC3, CSNK1A1, HNRNPC, PCBP2, KDM4C, GOLGB1, IMMP2L, KMT2C, TMF1, CNOT1, ERO1A, LDHA, HIVEP2, BRD2, BNIP3L, BPTF, DYNC1H1, LOC112694756, HUWE1, HNRNPA1, TMED2, SFPQ, KTN1,
RBM39, WWC2, MATR3, ASNS, PCM1, UBR5, PGM3, CSDE1, GOLGA2, NUP58, LRBA, EEF1A1, ATM, EIF1, SMG1, PAPOLA, PHF3, MCL1, EIF4G2, TOR1AIP2, ZC3H11A, HNRNPH1, GOLGA3, USO1, HNRNPDL,
TPM3, FLNA, SBNO1, N4BP2L2, VEGFA, MORF4L2, OGA, NEBL, TRIP12, UBR3, SEC31A, SPTBN1, HELZ, ZFC3H1, USP37, JUN, SF3B1, PJA2, ARHGEF12, PPP1R15A, PRRC2C, TLN1, PLEC, FXR1, HSP90B1

Decreased expression (100):
PTMA, HSP90AA1, GAPDH, TMSB10, TPT1, RPS6, RPL35A, RPS8, TOP2A, MT2A, PHLDA1, ACTG1, RPS24, RPLP2, TUBA1B, POTEF, RPLP1, RPS27A, S100A6, S100A9, TPM4, RPL34, RPLP0, RPS29, RPL37A,
DCBLD2, CENPF, FHIT, HMGA2, RPL31, NDRG1, S100A10, HMGA1, HLA-B, RPS16, RPS15, UBE2E2, RPL12, TUBB4B, CCND1, RPS25, ASPM, RPL35, HMGB1, RPS23, RRM2, RPS21, IFITM3, EGFR, GNB1,
RPS17, MYL12A, CDCP1, RPL27, RPL9, YWHAB, RPL32, PFN1, STMN1, WSB1, FRMD5, RPS3, RPS10, KRT19, RPL38, HLA-A, MKI67, IGFBP4, ITGB4, CYB5B, WWOX, MORC4, ARPC2, RPL26, KRT8,
RTN4, SMC4, SLC25A37, RPL28, RPS20, PKM, RPS5, MEF2A, EIF5B, NFAT5, KIF14, NOP56, RPS28, ANLN, HELLS, RPS13, SERINC5, RPS19, RPL19, DLG1, RPL36AL, RPL36, IFITM2, DEK, EGR1

Gene list: Citalopram (hydrobromide)_HCT15
Citalopram (hydrobromide) perturbation in HCT15 cell line (Tahoe Therapeutics)
